Gene list: Fedratinib (hydrochloride hydrate)_hTERT-HPNE
Species: Homo sapiens
Database: Harmonizome dataset Tahoe Therapeutics Tahoe 100M Perturbation Atlas
Description: Fedratinib (hydrochloride hydrate) perturbation in hTERT-HPNE cell line (Tahoe Therapeutics)
Set type: drug perturbation
Association: gene-drug perturbation associations by differential expression of gene following drug perturbation
Measurement: gene expression by RNA-seq

Increased expression (100):
STC1, INHBA, FN1, MMP1, COL6A3, FAM13A, VIM, SPAG9, PABPC1, MYH9, ATP13A3, PLOD2, MMAB, P4HA1, HSP90AB1, NDRG1, CALU, GOLGA4, SOD2, GAPDH, ELL2, ETS1, LIMS1, FNDC3B, BNIP3L,
GBE1, ITGA2, NGLY1, ARHGAP21, OGA, LMAN1, PCBP2, ACTG1, TM4SF1, JARID2, SGIP1, B2M, SLC2A3, SETD5, DST, ZNF292, SEC24D, TTC3, ERO1A, LDHA, ITGB1, EEF2, APOLD1, ASAP1, ADAM9,
NKTR, FNIP1, MMP12, UBR5, ENO1, GPHN, FMNL2, RNMT, REV3L, AKAP13, CRIM1, NAMPT, ATP2B1, MYO10, RAB8B, INSIG1, HELZ, NBAS, SPTBN1, PDE8A, TBC1D23, CENPF, ADM, EIF4A1, COPB1,
EMP1, SERINC3, LOX, ARRDC3, TRPC4, EEF1A1, PITPNC1, PIK3C2A, ANXA5, NPM1, TPM3, P4HB, RUNX1, CXCL8, ARHGAP35, APAF1, ABCA1, ESYT2, IQGAP1, RARS1, GALNT2, APP, CDK19, ELP2, BZW1

Decreased expression (100):
COL1A1, TPT1, TMSB10, NALF1, PAPPA, HLA-B, RPL35A, RPLP1, GREM1, RPL34, PRKG1, ADAMTS6, EXT1, RPS8, MAML2, RPS6, HSPA5, CAVIN1, FTL, RPS12, RPL37A, RPLP2, TIMP2, CALD1, RPS19,
EGFR, IER3, RPL31, ADAMTS12, VCL, RPL26, COL6A1, RPL28, IGF2, PDE3A, RPS25, RPS16, RPL13A, HMGA2, PTMA, RPL23, RPS24, RPS20, COL1A2, RPL38, RPS27A, COL3A1, CD55, RPL35, RPL9,
RPL27, CEMIP, LPP, ATP1B3, RPS21, SPARC, SAMD3, RPS29, RPL12, TPM4, ZSWIM6, S100A10, RPL7A, FRMD4A, RABGEF1, COL5A3, RPL19, GLIS3, WSB1, PARD3, RPL5, MAML3, PSD3, CLMP, HSP90AA1,
CDH13, RPS23, RACK1, KIAA1549L, PTPRK, RPL36, COL5A1, IFITM3, FAM177A1, RPS14, TFPI2, TPM1, PDE4D, PDLIM5, CALR, UBE2E2, UQCRB, ADGRB3, CCND1, ZC3HAV1, DCBLD2, LRRC23, GNB1, RPL11, COX4I1
